# anisomycin (part 2 of 2)

Organism: Homo sapiens
Source: DSigDB
Evidence: expression signature from Connectivity Map microarrays

Down in MCF7 cells, continued:
GRB14 GSTO1 GTF3A HDHD3 HELLS HILPDA HNRNPA0 HOMER3 HSPA1A HSPA1B HSPA8 IGSF3 IMP3 INHBB ITGB1BP1 JADE2 KANK2 KAZN KDELR3 KIAA0930 KLHL23 KNOP1 LCMT1 LGR4 LHX2
LIPA LOC100996724 LOC100996761 LPCAT1 LTBP3 MAGEH1 MAGI1 MAN1A2 MAP6D1 MAPT MARCHF6 MARF1 MAT2A MATN2 MCAM MCM3AP-AS1 MEGF9 METTL3 MKRN1 MLEC MMP16 MPPED2 MPRIP MRPL34 MTARC1
MTUS1 MXI1 MYB NACC2 NCK2 NETO2 NR2F2 NRCAM NREP NTAN1 NUP210 NUP62 OLFM1 P2RX5 PACSIN3 PAGR1 PALB2 PBX1 PCNA PCYOX1 PCYT2 PDCD2 PDE4DIP PDXK PGCKA1
PGRMC2 PHOSPHO2-KLHL23 PHTF1 PIK3C2B PIK3R1 PKIA PMP22 PODXL POLQ POP7 PPM1H PPP1R26 PPP1R3D PRKX PRKY PRMT2 PRR15L PRUNE1 PSRC1 PXDN RAB26 RAB40B RAB4A RACK1 RALGDS
RETREG2 RFC4 RGS19 RIOX1 RPA1 RPL10 RPL17 RPL17-C18orf32 RPL31 RPL37A RPP25 S100PBP SACS SCO2 SEPHS1 SESN1 SFN SHLD2 SIAH2 SIK2 SKP2 SLC16A1 SLC25A15 SLC2A4RG SLC33A1
SLC38A1 SLC38A2 SLC39A6 SLC39A8 SLC5A3 SLC61A1 SLC9A2 SLF2 SLK SNHG3 SNN SNORA48 SNORA67 SNORA70 SNORA73A SNORD10 SNORD14C SNORD14D SNORD58A SNORD58B SNORD58C SNORD95 SNORD96A SNX10 SPC25
SPHAR SPIN2A SPIN2B SQLE STC2 SUOX TATDN2 TBC1D16 TBL1X TCFL5 TFDP1 THAP11 THAP4 THYN1 TIA1 TLCD3A TMEM164 TMEM243 TMEM97 TMT1A TRAF5 TRAK2 TRIB3 TRIM14 TRIP13
TSEN2 TSPAN6 TSR3 TTC3 TTC3P1 TUBB TUBB6 UBAC1 UBE2I UBE4B UBL3 UBL4A UNC119B UNG UNKL URI1 USP46 VANGL1 XBP1 ZBTB14 ZBTB7A ZC3HAV1 ZFP64 ZFYVE21 ZMAT3
ZMYM3 ZNF232 ZNF239 ZNF248 ZNF32 ZNF395 ZNF652

Up in MCF7 cells (718):
ABCA11P, ABCA5, ABTB2, ACVR2A, ADARB1, ADGRG6, ADM, ADPRM, AHI1, AHR, AKAP17A, AKAP8L, AKIP1, AKIRIN1, ALG13, ALKBH1, AMOTL2, ANAPC10, ANGEL2, ANKHD1, ANKHD1-EIF4EBP3, ANKRD12, AP5Z1, APPBP2, ARAP2,
AREG, ARG2, ARID3B, ARID4A, ARID4B, ARIH1, ARK2N, ARL14, ARMCX5, ATAD2B, ATF3, ATF4, ATF7IP, ATF7IP2, ATP9B, ATXN2, ATXN7, AURKAP1, BAZ1A, BAZ2B, BBS1, BCL10, BCL2L13, BCL3, BCL6,
BCLAF1, BCOR, BDKRB2, BHLHE40, BHLHE41, BIRC3, BLTP3B, BLZF1, BMAL1, BNIP1, BRAF, BRAP, BRD2, BTAF1, BTG1, BTG2, BTN2A1, BTN2A2, C10orf88, C1orf50, CAMSAP2, CASP3, CBLL1, CCDC170, CCL2,
CCN1, CCN2, CCNL1, CCNT2, CCP110, CD55, CD83, CDK17, CDKN2AIP, CEBPD, CEMIP, CENPC, CENPE, CEP135, CEP192, CEP290, CHIC2, CHTOP, CLASRP, CLDN1, CLIP1, CLK1, CLK3, CLK4, CNOT3,
CNOT4, COQ10B, CRCP, CREBBP, CWC25, CXCL10, CXCL8, CYLD, CYP1A1, CYP1B1, CYP20A1, CYP2B6, CYP2B7P, DAPK3, DCAF17, DCLRE1C, DCP1A, DDIT3, DDX60, DENND4A, DHRS2, DLX2, DMTF1, DNAH3, DNAJB4,
DNAJC6, DOP1A, DPP8, DPY19L2P2, DTNA, DUSP1, DUSP10, DUSP4, DUSP6, DUSP8, DYRK1A, DZIP3, EDC3, EDN1, EFNA1, EFNB2, EGR1, EGR2, EGR4, EIF1, EIF2AK3, EIF4EBP3, EIF5, ELF1, ELF3,
ELF4, ENO3, ENSA, EP300, EPHA2, EPHB3, ERV9-1, ETNK1, ETS2, FAF2, FAM13B, FAM193A, FAM53C, FBXL12, FBXL5, FBXO11, FBXO28, FERRY3, FIRRM, FLRT3, FNBP4, FNDC3B, FNIP1, FNTA, FOS,
FOSB, FOSL1, FOSL2, FOXD1, FOXO1, FOXO3, FOXO3B, FRMD4B, FRYL, FSTL3, FUT1, GABARAPL1, GABARAPL3, GABBR1, GADD45A, GADD45B, GATA6, GCC2, GDF15, GEM, GIN1, GMEB2, GOLGA4, GOLGB1, GOSR1,
GPATCH2, GPATCH8, GPR87, GPRC5A, GRB7, GRHL2, GTF2B, H1-0, H1-10, H1-2, H1-3, H1-4, H1-5, H1-6, H2AC11, H2AC12, H2AC13, H2AC14, H2AC15, H2AC16, H2AC17, H2AC18, H2AC19, H2AC25, H2AC4,
H2AC6, H2AC7, H2AC8, H2AJ, H2BC10, H2BC11, H2BC12, H2BC12L, H2BC14, H2BC17, H2BC21, H2BC4, H2BC5, H2BC6, H2BC7, H2BC8, H2BC9, H3-3A, H3-3B, H3C1, H3C10, H3C11, H3C12, H3C2, H3C3,
H3C4, H3C6, H3C7, H3C8, H4C1, H4C11, H4C12, H4C13, H4C14, H4C15, H4C16, H4C2, H4C3, H4C4, H4C5, H4C6, H4C8, H4C9, HBEGF, HCFC2, HECTD4, HES1, HIVEP1, HIVEP2, HMG20A,
HMGXB4, HMMR, HOXC13, HSPB8, HUS1, ICAM1, ID1, ID2, ID3, ID4, IER2, IER3, IER5, IFIH1, IFIT1, IFNGR1, IFNGR2, IFRD1, IKZF5, IL32, IL6, IL6ST, IMPA1, ING3, INPP4B,
INTS6, INTS7, IP6K2, IRF1, IRF7, IRS1, IRS2, ISG20, ITCH, ITGAM, ITGAV, ITPKC, JAG1, JMJD1C, JMJD6, JUN, JUNB, JUND, KAT5, KCNMB3, KDM3A, KDM5B, KDM6A, KDM6B, KIF18A,
KLF10, KLF4, KLF6, KLF9, KLHL18, KLHL20, KMO, KMT5B, KRCC1, KRT7, LDAH, LIF, LIMA1, LIN37, LINC00963, LINS1, LMCD1, LOC100506639, LOC100630923, LOC101060181, LOC101060321, LOC101060389, LPXN, LRIF1, LSG1,
LTB, LYST, MAFF, MAFG, MAP3K14, MARCHF7, MATCAP2, MAU2, MCL1, MED13, MED13L, MEF2A, METTL16, METTL18, METTL25B, MIR1304, MIR22, MIR22HG, MIR4738, MIR637, MIS12, MMD, MOK, MORC3, MR1,
MRPS31P5, MSANTD2, MT1H, MT1HL1, MT1X, MT2A, MYBL1, MYNN, N4BP2L2, NAA16, NAB1, NCALD, NECAP1, NEDD9, NEMF, NFAT5, NFE2L2, NFKB1, NFKB2, NFKBIA, NFKBIE, NFX1, NFYA, NKX3-1, NOCT,
NR1D2, NR3C1, NR4A1, NR4A2, NR4A3, NRBF2, NRF1, NUAK2, NUP58, OASL, ODC1, ODR4, OFD1, OGA, OPTN, OR7E91P, OSBP, OVOL2, PCGF1, PELI1, PER1, PER2, PEX13, PHIP, PHLDA1,
PI4K2A, PIBF1, PIGA, PIK3R3, PILRB, PIP5K1A, PLA2G4C, PLAU, PLGLA, PLGLB1, PLGLB2, PLK3, PLPP3, PMAIP1, PMEPA1, PNRC1, POFUT2, POGZ, POLI, PPIG, PPL, PPM1D, PPM1E, PPP1R10, PPP1R12A,
PPP1R13B, PPP1R13L, PPP1R15A, PPP3CC, PPP3R1, PPP4R3A, PPP4R3B, PRKAA1, PRKAB1, PRKRIP1, PRPF3, PRSS22, PSPC1, PTBP2, PTP4A1, PTPN21, RAB32, RAB3GAP2, RAB9A, RABGGTB, RAD52, RALGAPA1, RAPGEF6, RARA, RARG,
RASGRP1, RASSF1, RBM14-RBM4, RBM15, RBM4, RBM48, RBM5, RCOR1, RCOR3, REL, RELB, RGPD3, RGPD4, RGPD5, RGPD6, RGPD8, RGS17, RGS2, RHBDF1, RIGI, RIOK2, RIOK3, RIPK4, RLF, RND1,
RNF111, RNF138, RNF25, RRN3, RRN3P1, RRN3P2, RSF1, RSRC2, RYBP, SAMD4A, SART3, SAT1, SCAF8, SCYL3, SEC23IP, SEC61A2, SEMA3B, SENP5, SERPINB9, SERTAD2, SERTAD3, SFPQ, SHC1, SIK3, SIRT1,
SKIL, SLC12A7, SLC16A6, SLC19A2, SLC22A4, SLC2A6, SLC30A1, SLC35F5, SLC9D1, SMCHD1, SMG9, SMIM7, SMURF1, SNAPC1, SNHG17, SNHG32, SNIP1, SNORA1, SNORA18, SNORA32, SNORA40, SNORA8, SNORD45A, SNORD45B, SNORD45C,
SNORD5, SNRK, SNX16, SOCS2, SOX4, SOX9, SP2, SPAG1, SPAG9, SPG11, SPOP, SPRED2, SPRY4, SQSTM1, SRCAP, SREK1, SRF, SRSF6, SSBP2, STAT3, STK17A, STK17B, STK38L, STRN3, STX12,
STYK1, SUCO, SYNGR3, SYNJ1, SYNRG, SYT1, TAF1A, TAF1D, TAF2, TAF9, TAP1, TBC1D12, TBC1D3, TBC1D3C, TBC1D3F, TBC1D3H, TCIM, TERF2, TERF2IP, TEX14, TFAP2A, TFAP2C, TFE3, TFPI2, TGDS,
TGFA, TGFB2, THADA, THAP1, THBS1, THSD1, THUMPD2, TIPARP, TJAP1, TJP1, TLK2, TMEM131L, TMEM260, TMEM87A, TMF1, TMOD1, TNF, TNFAIP2, TNFAIP3, TNFRSF10B, TNFRSF12A, TNKS2, TOB2, TOGARAM1, TPRA1,
TRAF4, TRAPPC14, TRAPPC2, TRIP11, TRMO, TRPC1, TSC22D1, TSC22D2, TSLIG2, TSPYL2, TSTD2, TTC17, TUFT1, TUT7, TVP23B, TXNIP, TYW1, UBAP1, UBD, UBE2H, UBR2, UBR5, UBXN7, UFM1, UIMC1,
USP15, USP25, USPL1, UVRAG, VAMP4, VAV1, VCL, VCPKMT, VEGFA, VEZF1, WASHC4, WBP4, WDR26, WDR47, WEE1, WSB1, XIAP, YAP1, YIPF6, YJU2B, YRDC, YTHDC1, YTHDC2, YY1AP1, ZBTB10,
ZBTB35, ZBTB43, ZC3H12A, ZC3H7A, ZCCHC8, ZDHHC17, ZFP36, ZFP36L1, ZFX, ZKSCAN5, ZMYM2, ZMYM5, ZNF10, ZNF140, ZNF165, ZNF184, ZNF200, ZNF211, ZNF217, ZNF24, ZNF266, ZNF267, ZNF268, ZNF274, ZNF292,
ZNF329, ZNF335, ZNF350, ZNF394, ZNF408, ZNF430, ZNF44, ZNF468, ZNF518A, ZNF557, ZNF571, ZNF654, ZNF682, ZNF764, ZNF79, ZNHIT6, ZYX, ZZEF1

Down in PC3 cells (558):
ABCC5, ABCD3, ACD, ACTR5, ADAR, ADISSP, AGAP1, AIDA, AKAP1, AKAP11, ALDH3A2, ALG6, ALMS1, ANG, ANKRD11, ANKRD36B, APAF1, APEX1, APOBEC3C, APPL1, ARB2A, ARF3, ARHGAP11A, ARL6IP5, ARMC7,
ARPC1A, ARPC5, ATM, ATMIN, ATP2B4, ATP6V1C1, AUNIP, B3GALNT1, B4GALT5, BAG3, BCL2L1, BCL7A, BICD2, BLM, BLTP2, BMPR1A, BNIP3L, BORA, BRD3OS, BTBD3, BUB1, C11orf24, C1GALT1C1, C1orf174, C1orf216,
C2CD2, C7orf25, CALM1, CALM2, CALM3, CALR, CALU, CAMK2G, CAMK2N1, CAMSAP1, CANT1, CANX, CAPN2, CASP2, CASP6, CASP8AP2, CBR1, CBR3, CBX5, CBX6, CCDC51, CCNA2, CCNE2, CCNF, CD302,
CD46, CD58, CD9, CDC42BPA, CDC50A, CDC7, CDCA3, CDH11, CDK19, CDKN2C, CDYL, CEBPG, CENPA, CENPB, CENPI, CEP55, CERK, CHAF1A, CHAF1B, CHRM3, CIZ1, CKAP4, CLOCK, COL6A3, CPTP,
CREBZF, CROT, CRTC3, CXXC1, DAG1, DCAF7, DCTN1, DCUN1D4, DEAF1, DENND1B, DERL1, DESI2, DEXI, DFFB, DHRS1, DLG5, DNAAF2, DOLK, DPH3P1, DSCC1, DSN1, E2F5, E2F8, EEF1A2, EFNA4,
EHBP1L1, EI24, EIF2AK2, EIF4EBP1, EIF5A, EMP2, EP400, EPB41L1, EPB41L4B, EPRS1, ERCC6L, ERG28, ERMP1, ESRP2, EXOSC4, F2R, F2RL1, F8A1, F8A2, F8A3, FAM111A, FAM168A, FAM168B, FAM171A1, FAM20B,
FASTKD3, FBXO16, FBXO9, FBXW2, FEN1, FKBP1A, FOXA2, FOXK2, FOXM1, FOXN3, FPGT, FZD2, FZD4, GAS2L1, GEMIN6, GET1, GJB3, GLI3, GLT8D1, GNAI2, GOLGA3, GPR161, GPSM2, GRSF1, GSTO1,
GTF2H2B, GTF3A, GTSE1, GUCY1A1, GUSBP3, GUSBP9, H2AZ2, HACD2, HCFC1, HDAC4, HELLS, HERC2, HEY1, HGSNAT, HILPDA, HIPK2, HJURP, HMOX2, HNRNPA0, HOXA10, HOXA10-HOXA9, HOXA11, HOXA9, HOXB13, HPGD,
HSPA14, HSPA8, ICMT, ID1, IFT27, IGFBP4, IGSF3, IMP3, IMPA2, INHBB, INSR, IQSEC1, ITGA2, ITPKB, KANK2, KDELR1, KIF18B, KIZ, KLF11, KLHDC10, KLHDC3, KLHL23, KLHL27, KRAS, L2HGDH,
LAMP2, LARP1, LARP6, LEPROTL1, LHX2, LIMD1, LIPA, LMNB1, LMNB2, LOC100272216, LOC100653061, LPCAT1, LRRC37A3, LRRC42, LRRC8D, LSM12, LY6E, LY75-CD302, MACF1, MAN1A2, MAP2K6, MAP3K11, MAT2A, MAZ, MBD4,
MBOAT2, MCAM, MEAK7, MECP2, MEGF9, MEST, METTL3, METTL4, MGA, MGAT5, MID1, MIEF1, MINK1, MIR196B, MKI67, MLEC, MPHOSPH8, MPRIP, MPZL1, MREG, MRPL15, MRPL34, MRPS2, MRPS30, MRTFB,
MSH6, MSL1, MTARC1, MTCL2, MTDH, MTMR4, MYBL2, NAA40, NAB1, NACC2, NARF, NCK2, NCOR2, NDC1, NDFIP1, NDUFV2, NEIL3, NENF, NFATC2IP, NFIB, NFIC, NIF3L1, NIPSNAP1, NOX5, NPAS2,
NR2F1, NR2F6, NREP, NSD2, NUBPL, NUDT2, NUP50, NUP62, NXT1, OBSL1, OIP5, OVOL2, P2RY2, PAGR1, PANK3, PARVB, PCGF2, PCYOX1, PCYOX1L, PDCD6, PDGFD, PDXK, PDZD8, PEDS1, PEDS1-UBE2V1,
PHOSPHO2-KLHL23, PHTF1, PHTF2, PIK3C2B, PITX1, PJA1, PKM, PKP4, PLEKHA1, PLEKHB2, PLK1, PODXL, POGK, POLD2, POLQ, POLR2I, POP7, POPDC3, PPM1F, PPP1R26, PPP1R3D, PRAME, PRKAR2A, PRKCA, PRKCSH,
PRKD3, PRKDC, PRKX, PRKY, PRR11, PRRC1, PRUNE1, PSD3, PSMA2, PSRC1, PTGFR, PTP4A2, PTPN3, PTPRO, PXN, RAB22A, RAB27A, RAB40B, RAB4A, RABIF, RAD54B, RAI14, RALGDS, RANBP3, RAP2A,
RAPGEF5, RASSF2, RBFOX2, RDH11, RDX, RERE, RFC4, RGS19, RHOBTB1, RHOBTB3, RIN2, RIOX1, RNF144A, RNF38, RNF4, RNF8, RNFT2, RPL10, RPP25, RRP1B, RSAD1, RUFY2, RUFY3, S100PBP, SAC3D1,
SAP30L, SCARB2, SCD, SCO2, SEL1L, SEPHS1, SEPHS2, SFMBT1, SHLD2, SIAH2, SIRPA, SIX2, SKP2, SLC23A2, SLC25A15, SLC25A36, SLC25A37, SLC2A4RG, SLC33A1, SLC35D2, SLC35F6, SLC38A1, SLC39A6, SLC5A3, SLC61A1,
SLC7A11, SLC9A6, SLF2, SMAD5, SMARCAL1, SMCO4, SNHG14, SNN, SNORA70, SNORD107, SNORD115-13, SNORD115-26, SNORD115-7, SNORD116-28, SNORD14C, SNORD14D, SNRPN, SNTB2, SNUPN, SNX6, SORL1, SOX12, SPATS2L, SPC25, SPHAR,
SPRY1, SPRY4, SPTBN1, SPTLC2, SQLE, SS18, SSR1, SSX2IP, SUGP2, SUMO3, SUOX, SYNJ2BP, SYNJ2BP-COX16, TACC1, TACC3, TAF5L, TATDN2, TBC1D10B, TBC1D2B, TBC1D5, TBL1X, TBL1XR1, TCF7L1, TCFL5, TENT4A,
TFDP1, TGFB1, TGFBRAP1, TGOLN2, THAP11, THYN1, TIA1, TLCD3A, TLN1, TMED2, TMEM11, TMEM115, TMEM126B, TMEM223, TMEM51, TMEM97, TMF1, TMPO, TMX1, TNFRSF1A, TNPO1, TOP2A, TPBG, TRAF5, TRAK2,
TRAPPC12, TRIB2, TRIB3, TRIM14, TRIM2, TRIM27, TRIM32, TRIP10, TROAP, TSEN2, TSN, TTC3, TTC3P1, TUBB, TUBB6, TYW2, U2AF2, UBAC1, UBE2G2, UBE2Q1, UBE2V1, UBE4B, UBL4A, UBTF, UBXN7,
UNC119B, URI1, USP46, VANGL1, VASH2, VPS35, WDR6, WDR76, WIPI1, WNT5A, WWC3, WWTR1, XBP1, XKR8, XRCC2, YEATS2, YWHAE, ZBED8, ZBTB14, ZBTB18, ZBTB7A, ZC3HAV1, ZFC3H1, ZFP64, ZFTA,
ZFYVE26, ZMAT3, ZNF148, ZNF232, ZNF318, ZNF365, ZNF395, ZNF652

Up in PC3 cells (899):
AADAC AASS ABCA1 ABCA5 ABCC9 ABHD2 ABHD5 ABL2 ABTB2 ACKR3 ACTMAP ACVR2A ADAM8 ADAMTS1 ADM ADORA2B ADPRM ADRB2 AEN AGFG1 AGO3 AHR AKAP12 AKAP13 AKIP1
ALG13 ALKBH1 ALOXE3 AMIGO2 AMOTL2 ANGPTL4 ANKHD1 ANKHD1-EIF4EBP3 ANKRD1 ANKRD12 ANXA10 AP1G1 AP5Z1 AQP3 ARAP2 ARC AREG ARFGAP2 ARFGEF2 ARG2 ARID3B ARID4A ARID4B ARID5B ARIH1
ARK2N ARL14 ARL4A ARL4C ARL4D ASL ATAD2B ATF2 ATF3 ATF4 ATF7IP ATXN2 BACH1 BAIAP2 BAMBI BAZ2B BCL10 BCL3 BCL6 BDNF BIRC3 BLZF1 BMAL1 BMP2 BMP2K
BNIP1 BOLA1 BRAF BRAP BRD2 BRD4 BTBD7 BTG1 BTG2 BTRC C10orf88 C11orf71 C1GALT1 C21orf91 C2orf42 C3orf52 CBLB CBLL1 CCL20 CCN1 CCN2 CCNL1 CCNT2 CCSER2 CD55
CD83 CDC37L1 CDC73 CDK17 CDK7 CDKN1A CDKN1B CDKN1C CDKN2A-AS1 CDKN2AIP CEBPB CELSR3 CEMIP CENPC CEP135 CEP76 CES3 CFLAR CHCHD7 CHIC2 CHML CHMP1B CHMP2B CHTOP CIRBP
CITED2 CLCF1 CLDN1 CLDN14 CLDN15 CLIP1 CLK1 CLK4 CLU CNOT4 COL4A6 COMMD3 COQ10B COQ7 COX15 CPA4 CRCP CREB5 CREBBP CRISPLD2 CROCCP2 CRYBG1 CSF2 CSGALNACT2 CSRP1
CSRP2 CTH CWC25 CXCL1 CXCL2 CXCL3 CXCL8 CXCR4 CYLD CYP1A1 CYP1B1 CYP20A1 CYTH1 DAAM1 DCAF17 DCTN5 DDIT3 DDX10 DDX28 DDX52 DDX60 DENND4A DHRS2 DHRS9 DIO3
DIP2C DLC1 DLX2 DMBT1 DMTF1 DNAH3 DNAJB1 DNAJB2 DNAJB4 DNAJB9 DNAJC12 DNAJC6 DOP1A DPY19L2P2 DPYSL3 DTNA DUSP1 DUSP10 DUSP14 DUSP5 DYRK2 DYRK3 DZIP3 EBAG9 EDN1
EEA1 EFNA1 EFNB2 EGFR EGR1 EGR2 EGR3 EHD1 EHF EIF2AK3 EIF4EBP3 ELF1 ELF3 ELL2 ENC1 ENPP1 ENSA EP300 EPB41L2 EPHA4 EPHB3 EPPK1 EPS8 ERBIN ERCC1
ERCC6 ERV9-1 ESM1 ETAA1 ETNK1 ETS1 ETS2 EXT1 EZR FAM110B FAM13B FAM149B1 FAM193A FAM53C FBXL12 FBXO28 FBXO38 FBXW7 FCMR FEM1C FER FERMT2 FERRY3 FGD6 FGF13
FGF2 FGF5 FJX1 FLNC FLRT3 FNBP4 FNIP1 FOS FOSB FOSL2 FOXC1 FOXO1 FOXO3 FOXO3B FRMD4B FST FSTL3 G0S2 GABARAPL1 GABARAPL3 GAD1 GADD45A GADD45B GATA3 GATA6
GCH1 GDF15 GEM GFPT2 GK GLDC GLIPR1 GLS GMEB2 GMFB GNAS GOLGB1 GOSR1 GOSR2 GPATCH2L GPR176 GPR87 GPRC5A GTF2B H1-0 H1-10 H1-2 H1-3 H1-4 H1-6
H2AC11 H2AC12 H2AC13 H2AC14 H2AC15 H2AC16 H2AC17 H2AC18 H2AC19 H2AC25 H2AC4 H2AC6 H2AC7 H2AC8 H2AJ H2BC10 H2BC11 H2BC12 H2BC12L H2BC14 H2BC17 H2BC21 H2BC3 H2BC4 H2BC5
H2BC6 H2BC7 H2BC8 H2BC9 H3C1 H3C10 H3C11 H3C12 H3C2 H3C3 H3C4 H3C6 H3C7 H3C8 H4C1 H4C11 H4C12 H4C13 H4C14 H4C15 H4C16 H4C2 H4C3 H4C4 H4C5
H4C6 H4C8 H4C9 HAS2 HBEGF HBP1 HCCS HDAC9 HES1 HIVEP1 HLX HMGCS1 HMOX1 HNRNPA1 HNRNPH3 HOXB2 HPS5 HRH1 HSPB8 HSPBAP1 HUS1 ICAM1 ID2 ID3 IER2
IER3 IER5 IFI44 IFIT2 IFRD1 IGF1R IKZF5 IL11 IL1A IL1B IL1RAP IL23A IL24 IL33R IL6 IL6R IL6ST IL7R ING1 ING3 INHBA INSIG1 INTS6 INTS7 IQCJ-SCHIP1
IRF1 IRF7 IRS1 IRS2 ISG20 ITCH JAG1 JARID2 JMJD1C JUN JUNB JUND JUP KAT5 KATNBL1 KCNJ2 KCNMB3 KDM4B KDM5B KDM6A KDM6B KHDRBS1 KHNYN KIN KITLG
KLF10 KLF2 KLF4 KLF5 KLF6 KLF7 KLHL21 KMO KMT5B KRABD4 KRT17 KRT34 KRTAP4-7 LAMA2 LAMB3 LAMC2 LCAT LCMT2 LIF LIMA1 LINS1 LOC100506403 LOC100653049 LOC100996724 LOC100996756
LOC100996761 LOC100996792 LOC101060181 LOC101060596 LOC101060604 LOC401317 LOC81691 LPAR6 LYST MAEA MAFF MAFG MAK MAOA MAP1LC3B MAP2K3 MAP3K14 MAP4K5 MAP7 MAPKBP1 MARCHF3 MARCKS MAST4 MAU2 MCL1
MET MICALL2 MIR1304 MIR22 MIR22HG MIR4656 MIR612 MIS12 MITF MMP13 MMUT MORC3 MROH7 MROH7-TTC4 MRPS18A MRPS31 MRPS31P5 MRTFA MSX1 MT1E MT1F MT1G MT1H MT1HL1 MT1M
MT1P3 MT1X MT2A MTAP MTMR3 MTPAP MUL1 MYC MYNN MYO1E N4BP2L2 NABP1 NAMPT NAV3 NBR1 NCALD NCOA3 NEAT1 NECAP1 NEDD4L NEDD9 NEU1 NFAT5 NFE2L2 NFIL3
NFKB1 NFKBIA NFKBIE NFYB NGF NIPBL NIT1 NKX3-1 NLE1 NMD3 NMT2 NOCT NOP14-AS1 NR1D1 NR1D2 NR1H4 NR3C1 NR3C2 NR4A2 NR4A3 NUAK2 NUDT13 NUDT4 NUFIP1 NUP58
NUP98 NXF1 OASL ODR4 OFD1 OGA OSER1 OSR2 P3H2 PALLD PAN2 PARP16 PAWR PBLD PCDH17 PCDH9 PCLO PDE1C PDE4B PDE4DIP PDHX PDLIM5 PEG10 PELI1 PER1
PEX12 PEX16 PFKFB3 PHF20L1 PHLDA1 PHLDA2 PI4K2A PICALM PIGA PIK3CD PIM1 PIP5K1A PLA2G4A PLAGL1 PLAGL2 PLAU PLK2 PLK3 PLPP3 PMAIP1 PNP PNRC1 PNRC2 POLI POLR3C
POMZP3 PORCN PPIF PPM1B PPM1D PPP1R10 PPP1R13B PPP1R13L PPP1R15A PPP4R3B PPRC1 PRDM1 PRDM2 PRKAB2 PRKCA PRRC2C PSME4 PSPC1 PTBP2 PTGER4 PTGS2 PTHLH PTP4A1 PTPN14 PTPN2
PTPRH QKI RAB11FIP1 RABGGTB RAE1 RAP1GAP2 RAPGEF2 RAPGEF6 RASAL2 RASSF1 RBKS RBM14-RBM4 RBM39 RBM4 RBM48 RBM5 RBM7 RCAN1 RECQL5 REL RELB RGL1 RGS2 RGS20 RGS4
RHBDF1 RHOB RIF1 RIOK2 RIOK3 RIPK4 RLF RND1 RND3 RNF103 RNF19B RNMT RPL3L RRAS2 RRP12 RSRC2 RUNDC3B RUNX1 RYBP SAMD4A SAR1A SART3 SAT1 SATB2 SCAF8
SCARNA16 SCG5 SCHIP1 SCN3A SCYL3 SEC14L1 SEC23B SELPLG SEMA3A SEMA3C SENP5 SERPINB1 SERPINB2 SERPINE1 SERPINE2 SETDB1 SETX SFPQ SGK1 SH3BP4 SIK1 SIK3 SIRT1 SLC12A4 SLC19A2
SLC26A6 SLC2A1 SLC30A1 SLC3A2 SLC4A4 SLC4A7 SLC6A10P SLC6A8 SLC7A5P1 SLC7A5P2 SLTM SMAD7 SMOX SNAI2 SNAPC1 SNHG17 SNHG20 SNIP1 SNORA1 SNORA18 SNORA32 SNORA40 SNORA8 SNORD45A SNORD45B
SNORD45C SNORD5 SNRK SNX16 SOCS2 SOX4 SP2 SPAG1 SPAG9 SPHK1 SPRY2 SPSB1 SPTLC2 SQSTM1 SRCAP SRSF10 SRSF6 SRSF7 ST3GAL6 ST6GALNAC5 STARD13 STC1 STC2 STK17A STK17B
STK38L STRN3 STX1A STYK1 SUN1 SUSD6 SYBU SYNE1 SYNJ1 SYT1 TACSTD2 TAF1A TAF1D TAF9 TBC1D19 TBX3 TCF12 TENT5A TERF2IP TEX10 TEX14 TFAP2A TFE3 TFPI TFPI2
TGDS TGFB2 TGFBR2 THADA THAP1 THBS1 THG1L THRA THSD1 THUMPD2 TIPARP TJP1 TLE4 TM2D3 TM4SF1 TMEM156 TMEM40 TMEM47 TNFAIP3 TNFRSF10B TNFRSF12A TNFSF9 TOGARAM1 TOP1 TP53BP2
TRA2A TRA2B TRAF1 TRAFD1 TRAPPC14 TRAPPC2 TRIM58 TRIO TRMO TSC22D1 TSC22D2 TSPYL2 TTC17 TTC19 TTC4 TUFT1 TUT7 TWIST1 TXNIP UAP1 UBAP1 UBAP2 UBE2B UBE2D1 UBE2H
UGCG ULBP2 ULK1 UPP1 UQCC1 USP15 USP36 USP47 UTP25 UVRAG VAMP2 VCAN VCL VCPKMT VRK2 WBP4 WDR26 WDR47 WDR73 WEE1 WSB1 WTAP YAP1 YIPF4 YOD1
YRDC YTHDC1 YY1AP1 ZBED5 ZBTB10 ZBTB17 ZBTB38 ZBTB43 ZBTB48 ZCCHC8 ZDHHC17 ZEB1 ZFAND3 ZFP36 ZFP36L1 ZFX ZMYM5 ZNF112 ZNF134 ZNF14 ZNF175 ZNF180 ZNF184 ZNF200 ZNF211
ZNF212 ZNF217 ZNF226 ZNF227 ZNF23 ZNF267 ZNF274 ZNF335 ZNF350 ZNF394 ZNF432 ZNF44 ZNF442 ZNF468 ZNF557 ZNF571 ZNF586 ZNF654 ZNF671 ZNF7 ZNF764 ZNF8 ZNF804A ZNHIT6
